Organism: Homo sapiens
Source: CM4AI KOLF21J CRISPRi Gene Perturbation Atlas, Harmonizome

Up-regulated genes (209):
ABCA8, ABCB11, ABCG5, ACHE, ACKR2, ACTA1, ADRA1B, AMER3, ANXA8, AP1G1, APOC4, APOL1, AQP6, AQP9, ARHGDIB, ARHGEF10, ARSF, ATOSA, ATP2B1, BCL2L15, BTBD16, C1QTNF1, C2CD4A, C5orf46, C9orf152,
CABP7, CAPN9, CARD9, CCDC42, CD300LD, CD300LG, CD69, CD79A, CD8A, CDH9, CDKN1A, CEP70, CFI, CHRNB4, CLEC5A, CNKSR3, CNTF, COL22A1, COLEC10, CRH, CRTAM, CST1, CST7, CYP2E1, DDHD2,
DEFB109B, DEFB134, DSG3, EBF2, ELSPBP1, FABP4, FAM120A, FAM177B, FAM228A, FBXO40, FMO2, FOXC1, FOXS1, FUT6, GABRA6, GAMT, GATA2, GFM1, GH2, GIMAP4, GJB4, GMFB, GNA15, GNMT, GOLGA8K,
GOSR2, GRAP2, GREP1, GSC, GSTA1, GUCY2F, H2AP, HAO2, HEMGN, HEPHL1, HGD, HHATL, HIC1, HP, IFNL4, IL10RA, IQCF3, IRF2BP1, ISM2, ITPRIP, JAZF1, KATNA1, KCNJ15, KCNS2, KCTD15,
KLF1, KLK12, KRTAP13-2, LHFPL7, LKAAEAR1, LOC124900192, LOC124903372, LOC124906892, LRCH4, LRRC25, LTK, MAB21L3, MAGED4, MBD3L1, MIA, MMP24OS, MRPL14, MS4A15, MSX1, MTFR2, MUC5B, MYH1, NECTIN4, NET1, NEUROD4,
NHSL2, NIBAN3, NMUR2, NOTCH2NLB, NPBWR1, NUPR1, NXPH4, OR2D3, OR52P1, PATE3, PAX9, PBDC1, PCDHA7, PCDHA8, PCDHGB4, PEAK3, PFKM, PGM2, PPIAL4G, PRND, PROK1, PSG8, PSG9, PTCRA, PTGER3,
PTPN7, R3HDM4, RAB6C, RAP1A, RAPSN, REG4, ROPN1B, RTP4, S100A16, SAMD5, SDR9C7, SERPINB8, SLC12A1, SLC25A2, SLC27A3, SLC39A12, SLC5A1, SLC6A13, SLC6A5, SLITRK1, SOWAHA, SPAG7, SPDYC, SPINK4, SSX1,
STEAP4, SYN1, TAS2R5, TBATA, TBPL2, TBX3, TCAF2, TGM4, TGM5, TLE7, TLR4, TMEM139, TMEM156, TMEM238, TMEM95, TNFRSF13C, TNNI1, TPSAB1, TRIM15, TRIM29, TRIM77, UBAC1, UNC45B, VNN2, VSIR,
VSX1, WDR83, WFDC6, WNT2, WT1, ZNF275, ZNF492, ZSCAN5B, ZWILCH

Silenced gene: TP53I3
